Organism: Homo sapiens
Source: Enrichr library LINCS L1000 Chem Pert
Set type: genes differentially expressed after treatment with a drug or compound
Resource: https://clue.io/

Up-regulated or higher (36):
ARPP19, BEX1, CCL20, CHI3L2, CLDN10, CPD, CSTA, CXCL8, CYP1B1, EGR1, H2BC8, HMG20B, IER3, IGFBP2, ITGAV, KRT19, LCN2, LMO4, LTBP3, MOXD1, MSMB, NPDC1, PAPSS1, PGK1, RAMP1,
RGS2, RPL10, S100P, SERPINA3, SFN, SOX11, SST, TACSTD2, TFRC, TSPAN8, TUBB2A

Down-regulated or lower (21):
- AGTR1 (angiotensin II receptor type 1)
- CALD1 (caldesmon 1)
- CD55 (CD55 molecule (Cromer blood group))
- CLEC2B (C-type lectin domain family 2 member B)
- EDN1 (endothelin 1)
- IGL (immunoglobulin lambda locus)
- INSIG1 (insulin induced gene 1)
- JADE2 (jade family PHD finger 2)
- KRT15 (keratin 15)
- LEF1 (lymphoid enhancer binding factor 1)
- MET (MET proto-oncogene, receptor tyrosine kinase)
- NNMT (nicotinamide N-methyltransferase)
- PAX5 (paired box 5)
- RGS5 (regulator of G protein signaling 5)
- SCGB2A2 (secretoglobin family 2A member 2)
- SLC25A13 (solute carrier family 25 member 13)
- TAGLN (transgelin)
- TFAP2A (transcription factor AP-2 alpha)
- TGIF1 (TGFB induced factor homeobox 1)
- TIMM9 (translocase of inner mitochondrial membrane 9)
- XBP1 (X-box binding protein 1)

Gene set: LJP005 BT20 3H-AS-601245-3.33
